# CPC006 SW948 6H-tw 37-10.0

Organism: Homo sapiens
Source: Enrichr library LINCS L1000 Chem Pert
Set type: genes differentially expressed after treatment with a drug or compound
Resource: https://clue.io/

Up-regulated or higher (49):
IER3, STIMATE, SMYD3, GTF2H3, APEH, EPHX2, ADH5, EIF2B3, DNAI2, KXD1, CA4, AKR1C1, ATXN7L1, BIRC2, ATG12, ESR1, AASS, HDAC6, APOE, GHR, FAIM, TLCD3A, PLS1, GNA11, CD55,
DPY19L4, GNL3L, ABCD3, CELF2, AK2, CDKN2D, AKT1, AZGP1P1, ASMT, ZNF821, CASP10, EPS8L2, CAST, FLJ42627, ERAL1, CCDC81, HEMK1, ARHGAP35, CLN5, BNC2, CDC14A, DFFB, STX1A, ISYNA1

Down-regulated or lower (21):
- TBC1D31 (TBC1 domain family member 31)
- DISC1 (DISC1 scaffold protein)
- BMP1 (bone morphogenetic protein 1)
- ZNF93 (zinc finger protein 93)
- AKTIP (AKT interacting protein)
- KRT5 (keratin 5)
- EGFR (epidermal growth factor receptor)
- COPS7B (COP9 signalosome subunit 7B)
- COPS8 (COP9 signalosome subunit 8)
- TMT1A (thiol methyltransferase 1A)
- DMC1 (DNA meiotic recombinase 1)
- NPC1 (NPC intracellular cholesterol transporter 1)
- DSP (desmoplakin)
- ZPBP (zona pellucida binding protein)
- SCP2 (sterol carrier protein 2)
- CNIH1 (cornichon family member 1)
- HAVCR1 (hepatitis A virus cellular receptor 1)
- IL16 (interleukin 16)
- ELK4 (ETS transcription factor ELK4)
- DTNA (dystrobrevin alpha)
- XBP1 (X-box binding protein 1)
